# tet1 21295276 mesc v6.5 lof mouse gpl6887 gse26900

Organism: Mus musculus
Source: Enrichr library TF-LOF Expression from GEO
Set type: genes differentially expressed after knockdown, knockout, mutation or overexpression of the named gene
Resource: http://www.ncbi.nlm.nih.gov/geo/

Up-regulated or higher (303):
1700001O22Rik, 1700027A07Rik, 1700037N05Rik, 2310057M21Rik, 4833420G17Rik, 4930597O21Rik, 8030474H12Rik, Aaas, Aasdhppt, Abca8b, Abcb10, Abcd3, Abi3bp, Acnat2, Acot11, Adamts16, Adamts7, Adgrb1, Agbl5, Agps, AI661453, Aifm2, Ak7, Aldh3b1, Aldoa,
Alg9, Amz2, Ankrd46, Anp32a, Ap1m2, Arhgap10, Arhgap25, Arhgap26, Arpp21, Ash1l, Atf7, Atp5mj, Avil, B230217C12Rik, BC028528, Blmh, Bltp3a, Blvra, Bnipl, Brap, Bub1b, Cabcoco1, Cacng5, Cadm1, Capn1,
Cby2, Ccdc66, Ccdc88a, Ccdc89, Ccnl1, Cd300ld3, Cd96, Cdc5l, Ceacam18, Cebpe, Cflar, Clstn2, Cnot6l, Coro2b, Cox4i1, Cripto, Cryl1, Csnk1d, D730003I15Rik, Dbx1, Dcpp2, Ddah2, Dennd10, Dhx58, Dipk1a,
Dmrtc1b, Dnah2, Dnase1l1, Dnm1, Dnm1l, Drd4, Eci2, Eef1g, Efhd1, Eif3f, Elmo3, Elovl6, Emc2, Eml6, Etfa, Faah, Fahd2a, Fam240a, Fanci, Fes, Fsd2, Fv1, Fxyd4, Gatb, Gm10643,
Gm10914, Gm12816, Gm15107, GM3120, Gm3336, Gm4997, Gm9831, Gng7, Gngt2, Gpa33, Gphn, Gpr119, Grhl1, H2-Oa, Hdhd5, Hipk4, Hjv, Hmgb1, Hopx, Iars1, Ikbkb, Il17ra, Il17re, Il25, Il7r,
Ildr1, Iqgap3, Itgax, Kansl3, Kcnj14, Kdf1, Kdm5b, Khnyn, Kif1b, Kitl, Klf4, Klf8, Klhl40, Klk13, Kntc1, Krt7, Large2, Lcn4, Lcorl, Ldb1, Lman2l, Lonp2, Lpin1, Lrba, Ly6g6c,
Magec2, Magi3, Map3k6, Marchf9, Mbd1, Mblac2, Mcph1, Mei1, Mgat3, Misp3, Mknk1, Mllt3, Mmp17, Mpzl2, Mroh2a, Mrpl13, Mrs2, Mta3, Mtmr3, Myo1c, Myo5c, Mzf1, Ncoa6, Ndufab1, Ndufb3,
Ndufb6, Nfib, Nhsl3, Niban1, Nkx6-3, Noc2l, Cnp, Numb, Ocrl, Odf1, Ooep, Or51a24, Or51e1, Or52h2, Or8b8, Or9m2, Oxr1, Padi4, Paxip1, Peak1, Pex13, Pex3, Pex5l, Pgm2, Pi4ka,
Pkn2, Pla2g4b, Plag1, Pmfbp1, Pnck, Polh, Ppip5k1, Ppl, Ppm1j, Ppm1l, Ppp2r5c, Prelid2, Prima1, Prkcd, Psd2, Qrich2, Rab14, Rab15, Rab25, Rab2b, Rap2b, Rasal3, Rcor3, Rexo5, Rftn2,
Rgl1, Rln3, Rnf217, Rpl37a, Rpl38, Rttn, Rxfp1, S100pbp, Safb2, Scai, Scd1, Sdcbp2, Sdccag8, Serac1, Serpinf2, Setd2, Sh3glb2, Shisa6, Shmt2, Shroom4, Six6, Ska1, Slc25a37, Slc35h1, Slc37a4,
Rft1, Slc60a1, Slk, Slu7, Slx4ip, Smad6, Smgc, Snap29, Socs1, Sord, Spmip8, Sptb, Ssbp2, St14, Stard13, Synpo2, Syt4, Tacr2, Taok2, Tctn3, Tesc, Tmem14c, Tmem164, Tmem50b, Tmsb15a,
Tppp2, Traf6, Tram2, Trpm2, Tsks, Tspan33, Tut7, Upk2, Usp46os2, Utp14b, Vmn1r206, Vmn1r46, Vmn2r37, Vps13a, Vps13c, Vps39, Vsig2, Wapl, Wdr11, Wfdc15b, Xpo7, Zbtb33, Zdhhc14, Zfp236, Zfp324,
Zfp707, Zfp830, Zwilch

Down-regulated or lower (247):
1600014C10Rik, 1700048F04Rik, 1810055G02Rik, 2010320M18Rik, 2310061I04Rik, 4930449I24Rik, 4930524J08Rik, Abcb8, Acbd6, Acot5, Ada, Adra2c, Akap10, Akr1c19, Akr1d1, Ank2, Ankle1, Ankrd54, Ap5m1, Apex2, Arhgef1, Ark2n, Asah2, Atg9b, Atp9b,
B130063F10Rik, BC003965, BC017643, Bod1, Borcs6, Ca3, Camk2b, Cblb, Cdc42bpg, Cep95, Cfap410, Cflar, Clec4a4, Clec4d, Coch, Crabp2, Csmd3, Ctdsp1, Cux2, Cyrib, Cytl1, D130052B06Rik, Dbp, Dcaf5, Defb37,
Derl2, Dgcr2, Dhrsx, Dicer1, Dlgap1, Dmwd, Dnajb5, Dnajc12, Dnali1, Dock8, Ece2, Efnb2, Elmo1, Enho, Ext1, Fadd, Fam24b, Fbxl14, Fbxo31, Fis1, Frmd8, Fuz, Gabrg2, Galnt17, Gamt,
Gkn3, Glrx5, Gm4988, Gm9887, Gnb5, Gpsm1, Gtf2ird2, Gtf3c6, Guf1, Gyg1, H2ac20, Higd1a, Hlcs, Hnrnpll, Ifnb1, Ino80c, Itga4, Itgb8, Jpt1, Keap1, Kif13a, Klk8, Kng2, Krabd3, Lhcgr,
Lilra6, Lix1, Lpar4, Lrrc14b, Lrrc56, Ly6m, Lypd1, Map2, Map6, Mapk8ip2, Marchf1, Mcm10, Mdga2, Med16, Med18, Med29, Mettl27, Mir205hg, Mlxip, Mroh3, Mrps17, Mt2, Mup6, Mus81, Myo15a,
Nabp2, Naip5, Nckap5l, Ndor1, Ndufb10, Nhp2, Nln, Nop56, Nqo1, Nubp2, Nudcd3, Nudt22, Opcml, Or11a4, Or12d12, Or14j9, Or4k44, Or51q1c, Or51s1, Or5ak4, ORF61, Pcdh7, Pcdha5, Pcx, Pde8b,
Pds5b, Pdzd11, Peg3, Phyhipl, Piezo1, Plxna2, Ppbp, Ppfia2, Prl8a1, Prom2, Prorsd1, Prrt3, Prss27, Prss41, Ptgs2, Radil, Raet1a, Rai14, Rasl11a, Rdh11, Rnf34, Rnls, Rragd, Rsl24d1, Rufy2,
Sars1, Sars2, Scg5, Scp2d1, Sema3b, Sema3e, Sertad3, Sfxn5, Sgcd, Shf, Sin3b, Ski, Slc16a13, Slc18a1, Slc22a22, Slc25a38, Slc39a7, Slc6a4, Slc7a15, Slc7a8, Smg6, Smpd3, Sms-ps, Snrpg, Sntn,
Snx10, Son, Sorcs2, Speer1a, Stard7, Stmp1, Stn1, Stx18, Stxbp4, Syvn1, Tfap2a, Timm8a1, Tmem126a, Tmem267, Tmub2, Tob2, Tomm40, Traip, Trappc4, Trim30a, Tro, Trpv6, Tuba1a, Tusc2, Ube2f,
Ubxn6, Uros, Usf3, Vps13c, Wars2, Wrn, Yars2, Zbtb11, Zc4h2, Zcchc24, Zfp446, Zfp512b, Zfp54, Zfp618, Zfp64, Zfp764l1, Zfp865, Zhx3, Zkscan14, Zswim4, Zxdc, Zzef1

Study: GSE26900
